Organism: Homo sapiens
Source: Enrichr library LINCS L1000 Chem Pert
Set type: genes differentially expressed after treatment with a drug or compound
Resource: https://clue.io/

Up-regulated or higher (48):
ALDH9A1, ALDOA, APMAP, APOC4, ARHGEF6, ASGR2, ATP6V0E1, BCL2A1, BMP3, CACNB2, CASKIN2, CDC14B, CDK1, CLEC1B, CLEC2B, CREM, DLEC1, EEA1, ENPP1, ETHE1, FBXO9, GBE1, HAX1, HEMK1, HLA-DRA,
LSM14A, MAMLD1, MTFR1, NMT1, NRF1, NUDCD3, OCM2, RASGRP2, SLC25A16, TMEM230, ZNF783, ZNF79, ZNF862, ZNHIT2, ZNHIT3, ZNHIT6, ZSCAN12, ZSCAN16, ZSCAN2, ZSCAN5A, ZSWIM1, ZYX, ZZEF1

Down-regulated or lower (32):
- ACTL7A (actin like 7A)
- ADAMTS7 (ADAM metallopeptidase with thrombospondin type 1 motif 7)
- ADGRG1 (adhesion G protein-coupled receptor G1)
- ALDH3B1 (aldehyde dehydrogenase 3 family member B1)
- ARHGAP22 (Rho GTPase activating protein 22)
- ARHGAP35 (Rho GTPase activating protein 35)
- ARSD (arylsulfatase D)
- ATP6V0A1 (ATPase H+ transporting V0 subunit a1)
- BATF (basic leucine zipper ATF-like transcription factor)
- CACNA1I (calcium voltage-gated channel subunit alpha1 I)
- CDC40 (cell division cycle 40)
- DICER1 (dicer 1, ribonuclease III)
- DR1 (down-regulator of transcription 1)
- DSG2 (desmoglein 2)
- GCLC (glutamate-cysteine ligase catalytic subunit)
- HADH (hydroxyacyl-CoA dehydrogenase)
- HLA-DRA (major histocompatibility complex, class II, DR alpha)
- HNRNPH2 (heterogeneous nuclear ribonucleoprotein H2)
- ITIH4 (inter-alpha-trypsin inhibitor heavy chain 4)
- KCNQ2 (potassium voltage-gated channel subfamily Q member 2)
- KIR3DL1 (killer cell immunoglobulin like receptor, three Ig domains and long cytoplasmic tail 1)
- OR10J1 (olfactory receptor family 10 subfamily J member 1)
- PGAM1 (phosphoglycerate mutase 1)
- PTPN2 (protein tyrosine phosphatase non-receptor type 2)
- RBKS (ribokinase)
- STX16 (syntaxin 16)
- TAFAZZIN (tafazzin, phospholipid-lysophospholipid transacylase)
- TALDO1 (transaldolase 1)
- TANC2 (tetratricopeptide repeat, ankyrin repeat and coiled-coil containing 2)
- TBC1D1 (TBC1 domain family member 1)
- TCF12 (transcription factor 12)
- UCP3 (uncoupling protein 3)

Gene list: CPC002 HCC515 24H-benzamil hydrochloride-10.0
